CB-25-VR83_0.01uM
Homo sapiens, Harmonizome dataset NIBR DRUG-seq U2OS MoA Box Gene Expression Profiles

Dose=0.01uM (Novartis)

Set type: drug perturbation
Association: gene-drug perturbation associations by differential expression of gene following drug perturbation
Measurement: gene expression by RNA-seq

Increased expression (8):
- RPLP2 (ribosomal protein lateral stalk subunit P2)
- APRT (adenine phosphoribosyltransferase)
- UBA52 (ubiquitin A-52 residue ribosomal protein fusion product 1)
- GSTP1 (glutathione S-transferase pi 1)
- PPDPF (pancreatic progenitor cell differentiation and proliferation factor)
- ATOX1 (antioxidant 1 copper chaperone)
- PGP (phosphoglycolate phosphatase)
- ROMO1 (reactive oxygen species modulator 1)

Decreased expression (3):
- PURB (purine rich element binding protein B)
- SNX11 (sorting nexin 11)
- DDX23 (DEAD-box helicase 23)
